Organism: Homo sapiens
Source: Harmonizome dataset Carcinogenome Chemical Perturbation Carcinogenicity Signatures
Set type: small molecule perturbation
Association: gene-small molecule perturbation associations by differential expression of gene following small molecule perturbation
Measurement: gene expression by L1000 assay

Increased expression (971):
P4HA2, UBE2L6, FOXJ3, TM9SF2, DUSP14, H2BC21, LCN2, CDK7, TIMP2, ABL1, HSPB1, BAG3, CYTH1, GSTZ1, CTSL, FAM20B, ATP11B, EVL, DNM1L, TIMM22, FBXO7, CGRRF1, BLMH, BNIP3L, TXNL4B,
DHRS7, FRS2, TM9SF3, TP53BP2, TNIP1, BAD, HMGCR, CEBPZ, HSPA1A, TENT4A, LOC122526780, BLCAP, ANO10, ASB7, MSRA, ABHD4, IKBKE, MYO10, FASTKD5, ZNF16, OXCT1, STIMATE, ANO2, CYCS, ZDHHC7,
NCK1, ETS1, FOXO4, GTPBP8, UGDH, ATP2C1, PAK4, YPEL5, VGLL4, PPM1A, NR3C1, PTK2, LGMN, MKRN1, PPP1R13B, AP1G1, GHR, BEST2, USP7, MBTPS1, TMEM109, RAB21, EED, PSMD9, MEST,
ERP44, GNB5, ARL4C, SACM1L, P2RX2, NCK2, TLR3, CIRSR, PRKX, CTNND1, CLPX, ZNF589, NCOA3, GABPA, GOLT1B, TPD52L2, PRDX5, FLT4, EYA3, PTPRF, IKZF5, PRKCD, LRPAP1, UBQLN2, SMNDC1,
OSER1, CA4, PTTG1IP, MS4A12, NUCB2, TRAPPC6A, FZD1, FBXO11, SLC35A1, FBXW11, VAV3, TMLHE, RALB, P4HA1, SARAF, PRCP, SLC25A36, PTPN21, SYF2, COQ8A, CACNA2D1, TESK1, BCAP31, TBC1D15, BCL2L11,
CNOT8, ATG16L1, ALOXE3, LAPTM4A, TERF2IP, SSTR2, H2BC12, HOXA2, METTL16, ZNF362, TRPM6, EFCAB14, TXNIP, FCHO1, IL21R, BCO1, CHERP, ADAMTS8, SNX7, TBPL1, ZNF263, CCNA1, H2AC19, NPDC1, HAPSTR1,
TEX10, GPR87, SLC35F5, ETV3, QSER1, FAM204A, CCDC186, OGA, DERL1, CNTNAP3B, ASIC2, TSC22D3, SPRYD7, KLHL25, HLA-DMA, SMIM40, KIRREL1, TNFSF18, DSTYK, TMEM50A, TRDMT1, KPNA5, PPP2R5A, PHACTR2, MCHR1,
SNIP1, TCEA2, ORC4, GLUL, NOTCH1, SMARCD2, BBX, ZBTB39, MACO1, KHDRBS2, SGCG, PHAF1, MAMLD1, EIF4A2, PTPN14, STYK1, TMSB10, GPR50, R3HCC1L, HMG20B, JUP, WDR47, IGF2R, SYN3, ZNF250,
PTMS, PSG2, PDE6A, TAPBP, GRIN2A, MDM4, ADRB2, HBP1, TRAF6, BSG, IST1, RNASE7, ELP3, WASF3, WDR48, BCL7B, RFX3, ARHGAP28, ATG14, MXI1, VAMP3, AREL1, TIMM50, CRELD1, IGSF3,
ZKSCAN8, MYO5A, ATG5, CWH43, PLA2G4A, FOXD2, COL2A1, GABRA3, SLC39A7, PDLIM1, RAB11FIP1, PLEKHA1, P3H2, TMCO1, RGS20, UBE2L3, TUFT1, GFOD1, PLA2G3, KCNA4, KLRB1, ZBTB5, CARMIL1, SOCS2, INSL5,
RNASEL, PLEKHO2, DYRK3, WDR33, MAPKAPK2, VPS37C, BTG3, LITAF, CFLAR, GAN, SCRN3, HDAC2, PDE6H, CBX8, CTSD, CD177, FUT1, PCGF1, PLA2G2F, AKAP5, FOXE3, RNF114, MAP3K2, CORO1A, NIPAL3,
DCAF13, IMPG2, SLC27A3, MBTD1, TUSC3, PAFAH1B1, GID8, ZNF286A, RGPD1, EMC10, ACTR8, ARID4B, PLEKHF2, PIK3CA, GADD45G, NRBP1, CYLD, KCNK3, FEZF2, PYY, CUX2, H1-5, BCKDHA, RALGDS, GABRA5,
PLA2G15, BRSK2, MOB4, ZNF132, TMEM132A, DHX35, CCT8, FGD6, LAP3, TAPT1, ARF1, FRMPD4, RRAS2, SHB, ZBTB3, ZNF124, SPAG7, HHLA2, PTPN1, SLC15A3, CCDC28A, CNNM4, PDE5A, MMP2, GORASP2,
STK10, GPR161, ZNF585B, NFKBIE, MMP25, TNFRSF9, CSF1R, HDAC5, PFKL, DAZAP2, LBR, MEF2C, MTMR12, EXT1, NUP58, SERTAD2, NDEL1, DMTF1, ZNF345, KITLG, GMPR, TAF13, GLRA1, CHST10, ROS1,
LMTK2, MYLIP, SLC26A4, STIM1, CNGA1, IQSEC2, ATPAF2, THUMPD1, ACVRL1, CAMSAP1, PRR15L, DSE, UFD1, SLC35A3, IL2, ERI3, KRT9, SPACA1, UVRAG, MYEF2, CCT8L2, FGFR2, NT5DC3, SRC, USP3,
TNF, RNF139, DLGAP1, ZNF34, CYTH3, PRKCE, ACP3, PRKAA1, MAP1LC3B, FBXO22, STX17, RSRP1, CHD6, HTR2A, SLC5A7, IFT22, SNX13, KRT6A, ULK1, ACADL, PNRC1, ZNF394, PRELID3A, MMP9, ZKSCAN4,
IFNA6, ACKR5, GNA13, WBP11, GDPD5, GRB14, TAF1, CEACAM7, TBR1, DNAJC28, GPATCH2L, FOXB1, PPFIA3, PHF24, ABI1, GOLGA8F, CDPF1, XPNPEP1, EPN3, XPO7, PCDH7, MMAB, KCNAB3, CTDSP2, PLEKHA2,
PKD2L2, RTF2, RBMS2, BTBD7, AXIN1, RASAL2, TANC2, ERO1B, ECE1, TFDP3, LYRM9, CDK17, TMEM127, NDRG1, FBXO17, ABI2, HSPA1B, ADAM28, MTM1, BMPR2, TFAP2A, ABCG1, TMEM156, CAMSAP2, PHF21A,
UBE2O, STUM, CD63, CAPN11, ANKRD11, CYFIP1, PZP, DNMT3A, CMTM6, NDUFAF5, CNGB3, GOLGA6B, PRKAG2, ZNF493, KLHL7, DIO2, PRKRIP1, NOX3, PARP1, ZNG1A, MAX, SYTL2, PIP5K1A, TBC1D22B, DOCK9,
RABL6, ERN1, CRKL, ITGA8, TAF1C, STK17B, BRS3, JPH2, TNFRSF10D, VN1R1, CLCA4, HSPB3, ELK4, GNAI1, EPB41L4A, ABCC4, TNNT1, GLG1, POU2F1, ANXA8L1, RTN2, STX1A, VPS39, NAB2, IL17F,
SLC11A2, RAD21, AHDC1, BTNL2, FNBP1, CCNJ, TRMT2B, NUCB1, YES1, GRIK1, SPTLC2, FABP2, DENND2B, ZCCHC14, ATP1B1, SETD2, EOLA1, PDE4D, HSPB6, TMEM212, NRXN1, ANKRD44, BMP3, TRIM49B, CACNA1F,
AHNAK, NEU2, DYNC2H1, DLGAP4, MAPRE1, ZFYVE9, HYAL4, DDOST, SRGAP2, RNF19A, PLXNB2, PEDS1, MTCH1, HMHB1, ICAM5, UBN1, H2BC6, PRRC2B, NTF3, SUN1, PCDHGA9, CDC40, SPIN2A, ISCA1, ATXN7,
F11R, MMP1, MAP3K7CL, LHX6, JRK, BFSP1, DOC2A, GNPTAB, CYSLTR2, LY6E, CYSLTR1, KLRG1, CUL3, PPIE, CDC42EP3, CEP97, ST8SIA2, GPR173, SERPINH1, GIT2, ELMO2, GJD3, SPAM1, LRP12, SCYL2,
HABP2, EYA2, RNF11, RAI2, LEMD3, TBC1D2B, IDS, BICRA, HESX1, TIPARP, B3GALT2, LIFR, CEBPD, VPS53, SP8, BSN, DLX5, IFRD1, OSBPL2, AMPD2, DLX6, ADRB1, CPLX3, TCF25, MON1B,
USP53, CAPN9, SEMA6C, CD48, SH3BP5, ARL15, CABP1, POU3F4, PLEKHB2, THSD1, OSBP, PLXNA2, ZNF235, MLEC, CDC14A, MTRF1L, OPRK1, NLK, NRP1, POU6F2, ORM1, CSF1, TEP1, HSPA4, LGALS9C,
TMED9, AIPL1, ZNF10, SPINK5, GUCA2B, CCDC106, TMEM242, SUSD6, TLX3, CABP5, OR12D2, FMR1, ZNF225, EDN3, TAS2R7, GNAI3, CASS4, PURG, PNMA3, PDE12, PYGO1, ATF7, SLIT2, MFSD6, HAUS3,
KCTD20, GRWD1, GRIA1, COL4A6, ERC2, MAGI1, SOD1, B3GALT5, SLC6A3, KIAA1549L, WDR41, TP53, GPC1, ZMYM6, TLK2, RND3, NKX3-2, MAST2, WIPI2, COLEC10, RUNX1, YWHAZ, TRAM2, NDUFAF7, ANKS1B,
PRKAB2, HTR5A, RBM22, GNGT1, SCARB1, KCNJ5, VHL, HUNK, RABEP2, TAF7L, CNKSR2, TRIM62, EXOC6B, XCL1, PIK3CB, KIAA0513, PIAS1, PGM5, BDNF, GAL3ST1, APOBEC3G, SEMA3D, GLYAT, PIK3C3, MPZL1,
PLOD2, OR2J3, KLF3, TULP1, TRPC3, CASP2, LINS1, MAGIX, YY1, SLC30A3, FBXO34, GPR18, AANAT, CERT1, SHROOM2, SLC16A1, DCC, PLPP6, RERE, NOTCH2, RLN1, NHEJ1, VAPB, RBMXL2, CHRFAM7A,
SEMA3E, IL1B, WASL, PCDHGC3, PCBP2, KALRN, SMIM8, SPSB3, CUL2, VPS28, SPTLC3, SLITRK2, ATXN2L, C6orf89, LOC124906741, EIF4E2, ADAMDEC1, COX4I1, AFF4, SYNPO, MAPKBP1, DDI2, SRD5A3, SGCB, CD6,
UQCRC2, BNC1, RNF115, ZSCAN2, KCNB2, KCNB1, PI3, COTL1, PRDM10, KANSL2, FRAS1, ITM2C, EDDM3A, RAB40A, SCAI, SYPL1, NRXN3, ORM2, MYCT1, PACC1, CXCL13, ADCY10, NXPE4, DNAJB1, LSM14B,
HTR3B, ACTL8, CCL1, RNF125, VEZT, ECD, SENP7, KNL1, H2BC14, DNAJC3, HINFP, RASA2, NXPH4, TGFB1, STOM, GPR52, MTMR1, FGF12, FBXO40, KCMF1, ZFHX3, ADGRG1, IL36RN, RIC3, USH2A,
TRPV5, EXOG, ARMCX4, LPGAT1, AP4E1, N4BP3, COL7A1, SC5D, NFATC3, GPR63, TBX4, LOC128966601, MID2, GPR176, TEF, DCTN6, SUMO1, TMEM40, GLP2R, TEX12, ATP6V0C, LRIG2, ZFP2, RAG2, GCNT4,
P2RY10, KANSL1L, KIAA0408, ARHGEF15, HPSE, ZC3H7A, NHERF2, GPR85, PRMT8, CD5L, GABRB2, ZC3H3, UBE2J1, SNX3, FBXO42, PAPOLB, SOX12, ATXN3, SCN3B, HOMER2, COL21A1, NAB1, ST7L, FSTL4, CORT,
RPS6KB1, EFNB1, COMMD9, ECPAS, ARPC2, TEX11, TGFBR2, IDO1, ACAD8, CD160, STX12, FAM135A, GABRG3, CSPG4, RCE1, DCTN4, GFPT1, VPS11, KCNH1, RIPK4, IFNAR1, ADGRF1, SDF4, SCN8A, SLC15A2,
ZFP64, BAHD1, NELL1, IL7R, HTR6, RNF103-CHMP3, FAM120C, CHIT1, HECA, LHX2, SPOCK3, KRT5, CABP2, SSTR3, GRM5, HSPA13, SFT2D2, GEMIN7, NCAN, JAG2, CCNT1, CRISP1, DYRK1A, TNIP2, IGFBP5,
ADGRD2, LEPROTL1, NLGN3, PRKN, IL1RAPL2, MOB1A, BTN2A2, RXFP3, PDE11A, PI4K2A, MPPED2, DLGAP2, OR11A1, GPRIN2, F2RL2, PDE2A, MBD5, TWSG1, PMM2, AMELX, RMND5A, GNA15, MAPK10, ZNF214, FAM246A,
ZFX, NDUFA9, TRAF3IP2, MAPK1, HOXA4, NTN1, TXNRD2, RB1CC1, CRABP1, TTC3, TNFAIP8L2-SCNM1, VIPAS39, ZNF248, CCDC144A, EDDM3B, P2RY1, RYR2, TIMP1, GPR45, ACKR2, MMP26, BAZ2A, PARVA, SEC14L4, NUAK1,
GABARAPL1, ONECUT1, PRKRA, RIPK1, MORC3, KLHL20, BIRC2, PDE7B, TRPC7, THAP3, OS9, UNC13A, ATG3, ANP32D, CRYGA, SCN2B, SLC28A2, CDK3, CSNK1G3, SIGLEC6, LHFPL2

Decreased expression (467):
C2CD5, GALE, ZDHHC6, STUB1, ABCB6, CNDP2, TIMM9, DUSP6, MRPS16, PYCR1, PPP2R3C, PLEKHJ1, PLS1, ANKRD10, UBE3C, MRPL12, IER3, ASCC3, AMDHD2, TCERG1, INTS3, MELK, PSMG1, CCDC86, NFKBIA,
TUBB6, POLR2I, HMGA2, SLC5A6, ETFB, CHMP4B, PSRC1, DSG2, CDK4, MYC, RUVBL1, ARFIP2, TRIB1, DDB2, HEATR1, POLE2, GDF15, IARS2, PAFAH1B3, NLRP2B, CETN3, CDC20, ITGAE, TLCD3A, SKIC2,
RSU1, CCNA2, ELAC2, NENF, ADO, SUV39H1, AGL, AURKB, TOP2A, SCAND1, NIPSNAP1, CHMP6, SCCPDH, STAMBP, SLC25A13, ZMIZ1, RFC2, RPP38, CHEK1, IFRD2, TXLNA, TSPAN4, CCNB1, FABP5, DHX29,
RAP1GAP, CDC25B, CBR1, PIH1D1, ACOD1, LSM6, ZBTB35, UBE2A, POLD4, KIF14, GNPDA1, DECR1, PIK3R4, CPSF4, CENPE, KHDC4, MAPK13, SLC35B1, AARS1, MYLK, FAM216A, IPO4, MTERF3, KEAP1, MCM10,
GLRX, NCAPG2, NINJ2, UQCRQ, TIMM10, TIPIN, SLC50A1, MRPS7, SPG11, S100A13, PREB, ICAM3, NUP85, ASPSCR1, GMPPB, NDUFAF3, STX4, SNF8, FPGS, SRMS, COA3, RFC5, IBTK, PTPRK, COG4,
CDC7, FKBP3, ENOPH1, SPDL1, CDK1, FANCI, CCNB2, MYBL2, SYNE2, ZNF593, NIT1, PGAM4, COA4, DUS1L, BCCIP, MRPS33, TCFL5, ABCE1, ORMDL2, MSRB1, DNA2, OXLD1, POLA1, PYGL, ASPM,
POLR3K, MUS81, BYSL, MSH5, BIRC5, TRIP13, PPP2R3B, EXOSC8, PPP3CB, VAT1, TLR4, CCDC90B, DHRS2, PMS1, SLC25A10, BAZ1A, RPIA, FAH, PXMP2, ABHD11, NOC3L, EGR1, NUP62, RFC4, NDUFB1,
GEMIN6, ASF1B, LIF, AKR7A2, MEA1, PPARG, ATF6, MAD2L1, LCMT2, SQSTM1, HTRA2, PRMT3, RMI1, THTPA, ICAM2, MRPL57, TOMM6, PUS7, CDC6, CYBC1, ACY1, DAPL1, LOC128031832, TSNAX, RPS27L,
CERS1, OIP5, RRAGA, PEX10, PRKDC, PCYT2, DCK, VARS1, ATIC, CDKN3, FAAP100, WDR12, BAG2, PPP1R14B, PEPD, NUP88, TAF9, MPHOSPH6, PFAS, POLR2L, FGFR4, DAZAP1, GEMIN2, TCTN1, SERPINE1,
B3GAT3, CPNE3, ALG6, CSTF3, GPX4, DENND4B, ENDOG, GTF3A, IMPDH2, PCM1, PCNA, CENPX, ECT2, EMC9, FOSL1, FIRRM, PUS1, TIMM8B, JPT1, MTG1, LSM2, NNT, APPBP2, SRRD, PAGR1,
ITGB1BP1, SIGMAR1, ACADM, GPS1, LSM5, EGF, AP1AR, WDR77, NPLOC4, MID1IP1, ASL, ZNF274, PDCD11, BORA, EXO1, RRP9, GFUS, APEH, TFB1M, PPY, PAX6, ZPR1, TMEM147, WDR43, JADE1,
MRPL46, MINDY1, MAT2A, UROS, TUBG1, TOM1L1, GTF2E1, WSB2, PAXIP1, RRS1, EEF1E1, RELB, SRP54, HMMR, DLGAP5, WASHC3, AGMAT, PIGF, TUBGCP4, MTO1, LOC124908558, CISD1, DHFR, SMAD2, GNAS,
EAPP, PCMT1, AK6, AKAP11, SNRNP40, ARHGAP1, TFDP1, VCAN, MRPS31, EIF4EBP3, DPH2, GALK1, FUT8, DERA, PARD6A, GCLM, ZNF692, DHRS4, FARSA, APBA3, RRP12, KANSL1, CEP55, CENPS-CORT, SEC23A,
GTF2H5, HSD17B8, NACC2, TSPAN8, ZNF302, PECR, SACS, MRPS17, PLIN3, RANGRF, EIF2B4, ATP5PD, PITPNM1, PBK, PAM16, MPV17, NEDD8, NDUFAF1, ABHD14A, DNPH1, CNPY2, C1RL, RAP1GDS1, MTHFD1, ARSA,
YARS1, ADAMTS1, TDP1, MTARC1, RNASEH2A, PPIC, DPP8, RWDD2B, FAM174C, BOLA2B, NT5DC2, CYREN, SUCLA2, MRPL19, NSMCE4A, AGAP4, RNF167, SDR39U1, MRPL58, CRISPLD2, UCHL5, SLC4A2, SCG2, ABLIM1, HDAC6,
HADH, CYFIP2, ECM2, NCLN, NDUFC1, RAB26, ZNF83, KIAA0586, NHP2, CHAF1A, AHCYL1, OGFOD1, NAE1, TMEM126B, BDH1, ENOSF1, ZWILCH, DNAJC13, POLK, CCNE1, ATP5MC1, NAT9, CENPA, MAN1A1, RAMP1,
TP53RK, CTPS1, SLC25A11, DTYMK, CDR2L, GAA, DDX56, MARCKSL1, RHOB, NELFE, SLC2A6, CIDEB, MAPK1IP1L, RNFT2, TRMT13, RBBP4, AIMP2, PLGRKT, HNRNPC, RBM15B, PMVK, FOS, ZBTB24, VMP1, UGGT2,
ZCCHC24, PACSIN3, ACTR10, NPY5R, YKT6, BCKDK, MICU2, ZNF146, AGA, SS18L2, DDX19A, POLR2G, SEPHS1, ANAPC10, LDHD, LRFN4, FIS1, MAP3K20, PRORP, CDCA8, NPM3, RXYLT1, TESC, DARS1, ATXN2,
MANSC1, ZNF638, SNRNP25, RPP25, CDKN1B, SLC38A10, IL13RA2, PDS5A, FIBP, TP53BP1, SSBP1, PLEKHB1, ATAD3A, WDR18, EXOSC9, TUFM, GATM

Gene set: CRCGN009_HEPG2_24H:O02
geldanamycin 10.0 um perturbation at 24 h in HEPG2 (Carcinogenome)
